Organism: Homo sapiens
Source: Enrichr library LINCS L1000 Chem Pert
Set type: genes differentially expressed after treatment with a drug or compound
Resource: https://clue.io/

Up-regulated or higher (54):
- ASPH (aspartate beta-hydroxylase)
- CBLL1 (Cbl proto-oncogene like 1)
- BATF (basic leucine zipper ATF-like transcription factor)
- DLGAP4 (DLG associated protein 4)
- NAXD (NAD(P)HX dehydratase)
- AP3S2 (adaptor related protein complex 3 subunit sigma 2)
- FRS2 (fibroblast growth factor receptor substrate 2)
- NRF1 (nuclear respiratory factor 1)
- PTK2B (protein tyrosine kinase 2 beta)
- STK10 (serine/threonine kinase 10)
- ARHGAP35 (Rho GTPase activating protein 35)
- TDRD3 (tudor domain containing 3)
- CACYBP (calcyclin binding protein)
- NPRL3 (NPR3 like, GATOR1 complex subunit)
- CCT8L2 (chaperonin containing TCP1 subunit 8 like 2)
- MVB12B (multivesicular body subunit 12B)
- LMO4 (LIM domain only 4)
- DIAPH1 (diaphanous related formin 1)
- DHX9 (DExH-box helicase 9)
- CR2 (complement C3d receptor 2)
- ERLIN1 (ER lipid raft associated 1)
- DSG2 (desmoglein 2)
- ALPG (alkaline phosphatase, germ cell)
- CDHR1 (cadherin related family member 1)
- ATP6V1E1 (ATPase H+ transporting V1 subunit E1)
- CIZ1 (CDKN1A interacting zinc finger protein 1)
- NOTCH1 (notch receptor 1)
- SNCA (synuclein alpha)
- IGHM (immunoglobulin heavy constant mu)
- DENR (density regulated re-initiation and release factor)
- BCKDHB (branched chain keto acid dehydrogenase E1 subunit beta)
- BAZ2A (bromodomain adjacent to zinc finger domain 2A)
- ABL1 (ABL proto-oncogene 1, non-receptor tyrosine kinase)
- CLTA (clathrin light chain A)
- ITGA4 (integrin subunit alpha 4)
- CDC14B (cell division cycle 14B)
- H3C11 (H3 clustered histone 11)
- CYP51A1 (cytochrome P450 family 51 subfamily A member 1)
- C5 (complement C5)
- ASRGL1 (asparaginase and isoaspartyl peptidase 1)
- ADH5 (alcohol dehydrogenase 5 (class III), chi polypeptide)
- ALDOA (aldolase, fructose-bisphosphate A)
- INF2 (inverted formin 2)
- HSD17B11 (hydroxysteroid 17-beta dehydrogenase 11)
- ALG12 (ALG12 alpha-1,6-mannosyltransferase)
- HAT1 (histone acetyltransferase 1)
- CNR1 (cannabinoid receptor 1)
- CLEC1B (C-type lectin domain family 1 member B)
- PNLIPRP2 (pancreatic lipase related protein 2 (gene/pseudogene))
- TLR4 (toll like receptor 4)
- ING1 (inhibitor of growth family member 1)
- ALDH9A1 (aldehyde dehydrogenase 9 family member A1)
- CCL25 (C-C motif chemokine ligand 25)
- C2CD5 (C2 calcium dependent domain containing 5)

Down-regulated or lower (46):
- ABCG1 (ATP binding cassette subfamily G member 1)
- ACAA1 (acetyl-CoA acyltransferase 1)
- ACLY (ATP citrate lyase)
- ADGRE5 (adhesion G protein-coupled receptor E5)
- ALDH18A1 (aldehyde dehydrogenase 18 family member A1)
- ATG9A (autophagy related 9A)
- AURKA (aurora kinase A)
- BNIP3 (BCL2 interacting protein 3)
- BZW1 (basic leucine zipper and W2 domains 1)
- CCL5 (C-C motif chemokine ligand 5)
- CCND3 (cyclin D3)
- CD63 (CD63 molecule)
- CNOT6 (CCR4-NOT transcription complex subunit 6)
- COG7 (component of oligomeric golgi complex 7)
- CORO1A (coronin 1A)
- CREB3L1 (cAMP responsive element binding protein 3 like 1)
- CRYGB (crystallin gamma B)
- CTR9 (CTR9 component of Paf1/RNA polymerase II complex)
- DOCK6 (dedicator of cytokinesis 6)
- DUT (deoxyuridine triphosphatase)
- EAF2 (ELL associated factor 2)
- EHMT1 (euchromatic histone lysine methyltransferase 1)
- ETF1 (eukaryotic translation termination factor 1)
- FLAD1 (flavin adenine dinucleotide synthetase 1)
- ID4 (inhibitor of DNA binding 4)
- INPP1 (inositol polyphosphate-1-phosphatase)
- KCND3 (potassium voltage-gated channel subfamily D member 3)
- LHX1 (LIM homeobox 1)
- MFNG (MFNG O-fucosylpeptide 3-beta-N-acetylglucosaminyltransferase)
- MTCL1 (microtubule crosslinking factor 1)
- NPAS2 (neuronal PAS domain protein 2)
- NPEPL1 (aminopeptidase like 1)
- PIN1 (peptidylprolyl cis/trans isomerase, NIMA-interacting 1)
- PKLR (pyruvate kinase L/R)
- PLXNA1 (plexin A1)
- PPWD1 (peptidylprolyl isomerase domain and WD repeat containing 1)
- RAB11FIP2 (RAB11 family interacting protein 2)
- RAI14 (retinoic acid induced 14)
- REEP4 (receptor accessory protein 4)
- RFPL2 (ret finger protein like 2)
- RPA1 (replication protein A1)
- RPL18 (ribosomal protein L18)
- RREB1 (ras responsive element binding protein 1)
- SMYD3 (SET and MYND domain containing 3)
- SOX11 (SRY-box transcription factor 11)
- ZNF586 (zinc finger protein 586)

Gene list: CPC006 NCIH2073 6H-dl-pdmp-64.0
